# CCL8

Organism: Homo sapiens
Source: Harmonizome dataset LINCS L1000 CMAP CRISPR Knockout Consensus Signatures
Set type: gene perturbation
Association: gene-gene associations by differential expression of gene A following perturbation of gene B
Measurement: gene expression by L1000 assay

chemokine (C-C motif) ligand 8. This antimicrobial gene is one of several chemokine genes clustered on the q-arm of chromosome 17. Chemokines form a superfamily of secreted proteins involved in immunoregulatory and inflammatory processes. The superfamily is divided into four subfamilies based on the arrangement of N-terminal cysteine residues of the mature peptide. This chemokine is a member of the CC subfamily which is characterized by two adjacent cysteine residues. This cytokine displays chemotactic activity for monocytes, lymphocytes, basophils and eosinophils. By recruiting leukocytes to sites of inflammation this cytokine may contribute to tumor-associated leukocyte infiltration and to the antiviral state against HIV infection. [provided by RefSeq, Sep 2014] (NCBI Entrez Gene Database, 6355)

Increased expression (250):
NVL, DEGS1, TOX3, WT1, BTG3, NR4A2, SERPINE2, CHKB, CHGB, PEG10, KCTD12, PIP, DEFB1, CCNB1, CDCP1, NELL2, NCAM1, TMEM45A, MAF, PLAT, ALOX5AP, AP1S2, SNX7, PCK1, ZNF395,
ALDH1A3, CCR2, MAMLD1, EVI2A, GAS6, SPON1, SLC26A2, ATP6V1D, CLGN, VLDLR, CXCL8, BHLHE41, IGF1, CDH6, CDC45, SST, COL4A5, HOXB2, GRB14, SNAI2, CD14, LPAR6, ZNF331, ITPRID2, SCNN1A,
GULP1, C3, DKK1, HMGCS2, CLEC2B, NELL1, SLIT2, GPM6B, PDZK1IP1, PRAME, PAEP, VEGFA, SCG5, CDH2, CAPN2, MOCOS, GNA11, CYP3A4, RNF130, HBEGF, KLRK1, ABCG2, CDA, ASS1, LCN2,
LIF, DHRS7, LRRN3, CLDN8, LTF, SRPX, CDC42EP3, INHBA, TGM2, AGO3, CX3CR1, FABP1, S100A7, TUBB2A, XCL1, TNFAIP3, PDZK1, GSTA1, CYBRD1, CCP110, PBX3, MFAP5, CERS2, CYTIP, AMIGO2,
KRT81, CHAC1, KLK6, MTARC2, GPR183, NDUFS8, LGALS3BP, GCG, TXNDC9, EGLN3, HLA-DPA1, INSM1, CIB1, TCF21, TBC1D8, FHOD3, IL1B, REEP1, COPA, ST6GALNAC5, F12, BCHE, RGS2, RBPJ, PICALM,
CYP3A5, BBX, RNF139, TGFBR2, KCTD5, CCL4, BAG2, PBLD, AREG, CST6, ECI2, RORA, SOSTDC1, LAMB1, CYP17A1, ADH1B, PTGIS, CHGA, CXCR4, PLOD2, CCDC86, GPR65, GSDME, EPB41L3, NACC2,
FBXO28, MYRF, IL10RA, NT5E, ZBED2, GDE1, DOCK4, HCRT, CLPX, KLRB1, PRSS21, MS4A6A, SEMA3C, FPR3, AADAC, BAD, COG2, KDELR3, PIEZO2, PLAU, KCNK3, DHRS9, INHBB, SLC3A1, TMEM100,
HSPA6, SOX11, SLC7A7, KDM3A, GLIPR1, SGCE, ETFB, DNAJB9, CYP27B1, ITGAM, LAMC2, PEG3, TGFA, FDX1, TFPI2, RAB4A, DUSP10, CAMK2N1, GUCA2A, HOXB7, PODXL, NUSAP1, ST18, ZKSCAN1, CXADR,
KLK10, COTL1, CCL13, VNN1, LGALS2, RHOBTB3, ESRRG, MGAT4A, CAV2, ADGRF5, COL4A6, PLEK2, HLTF, POSTN, TSPAN12, NRIP1, HSPA13, RTN1, TH, FJX1, SLC7A5, HOXA5, SLC38A10, ELP5, BPHL,
FKBP2, PRNP, GPX3, CNIH4, SAC3D1, NR2F1, SHC1, ASAP2, CHD9, CLIC5, BIRC3, CADM1, LITAF, CD2, SAMHD1, CSRP2, CSF1R, ACSF2, NXN, KLK8, CYC1, CYP21A2, CKAP4, CALML5, ATP6V0D1

Decreased expression (250):
LSM5, DNAJA3, YTHDF1, CNTN1, LMO3, VDAC1, S100A8, GPNMB, IFITM1, CEACAM5, TESC, BEX1, DRAM1, IGFBP2, TACSTD2, TFPI, BMP7, NUDT4, DKK3, NRN1, MYBPC1, VWF, PCMTD2, DEPP1, WEE1,
LYZ, CXCL14, RAI14, LGR5, TSPAN13, NTRK2, MNAT1, CRYBG1, MSX1, SLC6A14, GSPT2, SNAP25, MT1E, TPM4, IFITM2, FGFR3, NBEAL2, RAPGEF2, ATP1A2, KRT13, TRIM22, RRS1, ERBB4, FCGRT, PER2,
TSPAN8, FBLN2, SERPING1, SFTPA2, SKIC8, CSF2RB, ICAM2, C2CD5, MTCL1, NEDD9, ALDH1A1, TFF3, GPX2, MUC5B, ARHGEF6, PTPN13, CEMIP, CST3, SELL, ID3, SWAP70, FKBP1B, ADIRF, CLU, DACH1,
NDRG2, CCK, NNMT, MUC5AC, RTN2, ALDH2, E2F2, ANKRD27, PPBP, PLBD1, CHI3L1, GSAP, ZCCHC2, NRGN, CYTL1, SPRED2, NLRP2, RAB29, TRIB3, ATP9A, SELENOW, EPAS1, COCH, SPRR3, GMDS,
LEFTY1, STK39, CHCHD7, HEXB, PSTPIP2, AQP1, TRIP6, SLC2A10, PF4, CXCL12, TNS3, IMPA2, CALML3, MELK, PPM1H, ERLIN2, LGALS13, TM4SF1, TMPRSS11E, TP63, IGF2BP3, VAMP1, SELENOP, SMAGP, ALPL,
PKP1, SPRR1B, PUDP, PXDN, SNRPD1, HNRNPD, ZNF589, FBXO34, MMP9, SLN, STAT6, TGIF1, TMEM176B, NEBL, ELK3, NOTCH1, MT1H, SLC15A2, IL1RN, EPHB3, CYRIA, SPRR1A, FRY, RPIA, DLX5,
TAGLN, FBN2, TIE1, SMYD3, ABCC1, AVL9, ZMYM2, CSTA, PWP1, TRH, ACTR3B, ENPP2, TMPRSS4, KRAS, C1orf54, HSPB8, COL2A1, RUBCNL, PLPBP, CAB39, GLO1, NOTCH3, IER2, OLFM1, NFE2L2,
WIF1, PELI1, PPT1, MME, ZNF106, CD81, CRISP3, LARP4B, IFITM3, SIX1, LCP1, KRT15, TNNC1, HEATR1, FBL, EFEMP1, PHLDA1, ACKR3, ECM1, PPIH, USP12P1, RAB15, PPDPF, CAVIN2, HOPX,
BAG1, CYB5A, CRYM, ALDH4A1, ETS2, SRC, RFTN1, FAM107A, RYR1, MT1HL1, RAB11FIP1, RNF141, FSTL1, HNRNPU, MMP12, EGFL6, FBXW7, ERAP1, ZDHHC13, ELAPOR1, ADAM23, STATH, EIF5A, PCCA, PITX1,
CLINT1, SPARCL1, NOAZFP, ARID5B, ENOPH1, WNT5A, SPINT1, TBC1D2B, WDR43, ZNF750, TSPYL5, H2AJ, RGS13, DSG3, CASP7, FGFR1, AKR1C3, LAMP5, THBS4, ADCY3, DDAH2, LGI1, EHHADH, SERPINB9, VPS41

Link: https://ncbi.nlm.nih.gov/gene/6355
